NEUROD1 KO MOUSE GSE35396 CREEDSID GENE 3092
Mus musculus, Enrichr library TF Perturbations Followed by Expression

Study: GSE35396
Set type: genes differentially expressed after knockdown, knockout, mutation or overexpression of the named gene
Resource: http://www.ncbi.nlm.nih.gov/geo/

Up-regulated or higher (299):
A2m, Abca13, Acsl3, Actb, Actg1, Agtpbp1, Ahr, Amfr, Ankrd13a, Ankrd29, Antxr2, Anxa5, Apela, Apoe, Aqp1, Aqp4, Arl6, Arl6ip1, Arl6ip5, Arl8a, Astn1, Atp1a1, Atp2b1, Atp6v1a, Atrnl1,
B2m, Bex1, Bex4, Bhlhb9, Bhlhe22, Bhlhe40, Bpnt2, Bsg, Bst1, Btc, C1qb, C4b, Cadm3, Cadps, Cadps2, Caprin2, Cartpt, Cav1, Cd44, Cd47, Cd9, Cdh2, Cebpd, Cfdp1, Chdh,
Clcn3, Clic4, Clip3, Clu, Cnst, Cntn1, Col25a1, Cp, Cpeb3, Cryga, Crym, Cspg5, Scp2, Ctsb, Ctsd, Ctss, Cwc15, Ahrr, Dazap2, Dennd2b, Dennd5a, Dkk3, Dlg3, Dpy30, Dusp26,
Dynlrb1, Dzank1, E2f6, Edn2, Efemp1, Egr1, Ei24, Eif3g, Eif4a1, Elovl5, Epas1, Erh, Fbxw7, Fkbp2, Fos, Foxn3, Frmd4a, Fxyd1, Gabra1, Gadd45b, Gars1, Gfap, Glb1l3, Gnai2, Gnb3,
Got1, Gpc1, Gpm6a, Gpr162, Gpr37, Gpx3, Grem2, Gsta4, Gstm5, H2bc13, H2bc27, H3f3a, Hexb, Hey2, Hmgb1, Hnrnpa0, Hnrnph2, Hsp90ab1, Ifit1, Ifitm3, Ik, Ikbip, Il33, Il5, Ipo5,
Irf2, Irs1, Itgb8, Itm2c, Kbtbd2, Kcna5, Kcnj10, Kcnk1, Kdr, Klhl23, Klhl29, Krt18, Lcn2, Lin7a, Lmtk2, Lrp11, Lrp4, Lrpap1, Lrrc2, Lrrc8a, Lrrn3, Ly6e, Ly75, Ly86, Mab21l1,
Mest, Mindy2, Mlc1, Mlf1, Mmp17, Msn, MT2A, Nalcn, Nckap5, Ndnf, Nedd4, Nedd8, Nefh, Negr1, Nfe2l1, Nme2, Nmnat2, Notch2, Npm1, NR1I4, Nudt6, Nupr1, Ogfrl1, Opn1sw, Osbpl1a,
Otx2, Pacsin1, Parg, Pbdc1, Pbxip1, PCDHB17P, Pcolce, Pdlim3, Pdlim4, Pdpn, Pfn1, Pgm2l1, Phax, Phyh, Plpp3, Plppr4, Pmvk, Polr2k, Ppm1e, Prdm8, Prdx3, Prdx6, Prkcb, Prmt1, Prnp,
Pros1, Prrc2b, Prtg, Psenen, Psme1, Ptp4a2, Ptprf, Ptprn, Pygm, Rab3b, Rapgef2, Rc3h1, Rgs8, Rims1, Rin2, Rlbp1, Rnf144b, Rnf152, Rock2, Rtn1, Rtn3, Rtn4rl1, S100a10, S100a11, S100a16,
S100a6, S1pr3, Scara3, Scarb2, Scg2, Scg3, Sdc4, Sec22c, Serinc1, Serping1, Skp1, Slc14a1, Slc1a1, Slc22a17, Slc24a3, Slc2a13, Slc35e3, Slc39a1, Slc3a2, Slc4a10, Slc6a11, Snx25, Sorl1, Sox2, Sparc,
Sparcl1, Spats2, Spint2, Spon1, St6galnac6, Stat1, Sub1, Sulf1, Sulf2, Surf1, Sv2a, Sv2b, Syt11, Syt4, Tal2, Tapbp, Tceal3, Tceal9, Tgfb2, Tkt, Tmem130, Tmem176b, Tmem38b, Tmem50a, Tmem50b,
Tmem98, Tmsb4x, Tram1, Trim32, Trim8, Tspan13, Ttr, Tubb2a, Tubb2b, Tyrobp, Ubc, Ube2q2, Ubl3, Unc80, Vat1l, Vim, Vps28, Vstm2a, Vsx2, Wdr82, Ywhaz, Zdhhc21, Zdhhc22, Zfp36l1

Down-regulated or lower (222):
Aasdh, Abca4, Abhd14a, Acadvl, Adcy6, Agpat3, Aipl1, Ankrd33, Ankrd33b, Appl2, Arfgef1, Arg2, Arl3, Arr3, Atp11b, Atp5mk, B4galt1, Bbs5, Bfsp1, Brd9, Cabp4, Cacna1f, Cc2d2a, Ccdc107, Ccdc126,
Ccdc136, Ccdc24, Ccnl1, Ccnl2, Cd24a, Cdc42ep3, Cdhr1, Cdr2, Celsr3, Cep20, Cetn2, Ciao2a, Clk1, Cnga1, Cops9, Cplx4, Cpt1a, Crx, Cryaa, Cryab, Cryba1, Cryba2, Cryba4, Crybb1, Crybb2,
Crybb3, Crygb, Crygd, Crygs, Dalrd3, Ddx1, Dleu7, Dtx3, Rho, Ebpl, Ehbp1, Eif3e, Elovl2, Elovl4, Eml3, Eps8, Esrrb, Faim, Fam120aos, Fam161a, Fam3c, Fancg, Fbxl5, Fhip2b, Flad1,
Frmpd1, Fyco1, Glmn, Gnat2, Gnb1, Gngt1, Gnl3, Grina, Grtp1, Guca1a, Guca1b, Gucd1, Gzmm, H1f2, Hilpda, Hk2, Hnrnpa2b1, Hnrnph1, Hnrnph3, Hps3, Hsbp1l1, Impdh1, Ip6k2, Itfg2, Ivns1abp,
Kcne2, Kcnj14, Kdm4c, Klhl18, Kpna2, Kxd1, Nrl, Ldha, Leng8, Lhfpl6, Lim2, Mapre3, Mat2a, Mbd6, Mef2c, Mettl3, Mff, Mip, Mirlet7d, Mmd2, Mpp4, Mrfap1, Mylk, Nadk2, Nae1,
Nap1l1, Nap1l5, Ndufv3, Neurod1, Nlk, Nxnl2, Oaz1, Opn1mw, Osgep, Pank4, Pcbp2, Pdc, Pde6b, Pde6g, Pde6h, Pkm, Plk5, Pnpla3, Prkd1, Prom1, Prph2, Rabgef1, Rbm7, Rbp3, Reep6,
Rgr, Rgs9bp, Rhot1, Rmdn3, Rnf207, Rom1, Rp1, Rp1l1, Rpgr, Rpgrip1, Rpl10a, Rpl26, Rpl31, Rpl34, Rpl9, Rps12, Rps13, Rps15, Rps21, Saxo6, Senp3, Serinc4, Sgk1, Sh2d1a, Shisa2,
Slc16a6, Slc17a7, Slc1a7, Slc25a33, Slco4a1, Snap25, Snhg6, Snhg8, Spata1, Sptssa, Srek1, Srsf6, St6galnac2, Stard7, Sumo1, Taf5, Tbc1d8, Tdg, Tex30, Tial1, Tlcd3b, Tma7, Tmem106c, Tmlhe, Tnfaip3,
Tob2, Trafd1, Ttc8, Tulp1, Uap1, Uckl1, Unc119, Upf3b, Uqcc3, Uqcrh, Usp33, Usp6nl, Vbp1, Wdr17, Wdr31, Wdr75, Ybx3, Zbtb18, Zdhhc16, Zfc3h1, Zranb2, Zscan26
